Astroglial Cell-Autonomously Mir-128 Mglur5 GSE157723 2
Mus musculus, Enrichr library RNAseq Automatic GEO Signatures Mouse

Study: GSE157723
Set type: genes differentially expressed between conditions of a GEO RNA-seq study

Up-regulated or higher (250):
2410002F23Rik, Abcf1, Acsl5, Actn4, Acvr2b, Adamts2, Adora1, Adra2a, Afap1l2, Afg3l2, Akap8l, Akr1b1, Alkbh4, Amdhd2, Amotl2, Angptl4, Armc6, Arrdc1, Aspg, Atg4b, Atxn7l2, Aurka, B630019K06Rik, Bag6, Bbc3,
BC022687, Bms1, Brpf1, Camk2g, Capn15, Casz1, Catspere1, Catspere2, Ccdc166, Cd2bp2, Cdc42ep2, Cdkn1c, Cdr1, Cemip, Cfap263, Chst8, Ciapin1, Clk2, Clp1, Coa7, Cog1, Col1a1, Col1a2, Coro6, Csk,
Csnk2a1-ps3, Dcaf15, Dhx16, Dnajb1, Doc2a, Dusp1, Dusp5, Ebf4, Efhd1, Efna2, Eif4a-ps4, Emc9, Eml3, Eno1b, Erbb3, Fabp7, Fancc, Fancf, Fastkd3, Fbrs, Fbxl15, Fgd2, Fhit, Fkbp15, Fkbp1b,
Flywch2, Fmn1, Fndc10, Fos, Frs3, Gadd45b, Garnl3, Gatm, Gba2, Gdpd5, Gjb1, Glcci1, Gm10182, Gm1043, Gm10600, Gm12892, Gm20449, Gm2223, Gm4735, Gm8325, Gng4, Gorasp1, Gpr61, Gpsm1, Grik1,
Grik3, Gtf2f1, Gtpbp3, H4c17, Hdgfl2, Helq, Heyl, Hif1an, Hip1r, Hps1, Iba57, Id1, Ier2, Ier5l, Iffo2, Ift54, Ip6k2, Irgq, Itpr3, Jrk, Junb, Kcnc4, Khnyn, Klhdc8a, L3mbtl2,
Lig1, Limk1, Lmna, Lrfn4, Lrrk2, Mafb, Mcat, Mcm7, Mcrs1, Mecr, Mettl8, Mier2, Mindy4, Mog, Mrpl15, Mrps10, Msh4, Mtcl2, Myh3, Myh7b, Mzf1, Nagpa, Nav2, Nckipsd, Nfatc2ip,
Nfkbie, Nlrx1, Arc, Nop16, Nosip, Npas4, Nrde2, Nxph3, Olig1, Olig2, Pbx2, Pcdhb6, Pcdhgb4, Pcnt, Pelo, Pgk1-rs7, Pik3r2, Pim1, Pim3, Plvap, Pold1, Pparg, Prmt7, Prss12, Psmb10,
Rai1, Recql5, Rhebl1, Rims3, Rnf123, Rnf225, Rnf227, Rnf40, RP23-145I16.3, Rps6kc1, Rtcb, Sack1e, Samhd1, Sart1, Scn4b, Sec16a, Selenoo, Septin4, Setbp1, Setd1b, Shmt2, Slc25a29, Slc4a3, Smad7, Smyd2,
Snapc4, Socs1, Sphk2, Sppl2b, Sptbn2, Srrm3, Stac2, Sugp1, Tab1, Tasp1, Tatdn3, Tceal5, Tceal6, Tesk1, Tfip11, Thoc3, Timm44, Tinf2, Tjap1, Tjp2, Tle3, Tle6, Tmem143, Tmsb10, Tmsb15b2,
Trf, Trim7, Trmo, Ttc9b, Tubb2a, Tuft1, Ubr4, Unc5b, Ung, Usp39, Vps37b, Xrcc1, Yipf2, Yjefn3, Zbtb24, Zcchc18, Zfp30, Zfp429, Zfp955a, Zfpm2, Zfyve28, Zmym3, Zscan20, Zscan30, Zswim3

Down-regulated or lower (250):
Abcb4, AC182748.2, Actr6, Adamts9, Aga, Aida, Akap19, Akap8, Alg14, Alg6, Ankrd10, Ankrd13c, Ankrd29, Anxa2, Arhgap35, Atat1, Atf1, B3gat2, BC003331, BC004004, BC048403, Bdnf, Bltp2, Bmpr1b, Bpnt1,
Btbd1, Btbd7, Cald1, Camk2n1, Capzb, Casd1, Castor1, Ccdc34, Cd38, Cdk6, Cep128, Cep15, Cers4, Ces5a, Cfap52, Cgrrf1, Chd9, Cimip5, Clxn, Cnih4, Coa5, Col4a6, Cox8b, Creb3l4, Crh,
Crtap, Csf1, Ctbs, Ctsc, Cux1, Cybrd1, Dctd, Dmkn, Dmp1, Dnajb5, Drc3, Dsel, Eif1a, Entpd1, Ephb1, Ermap, Etaa1, Extl2, Ezh2, Fam107a, Fam167a, Fam180a, Fam204a, Fbxl5, Fgf1,
Fgfr1op2, Fgl2, Fmr1, Fn1, Frmd6, Garem1, Gfra1, Gkap1, Glrx2, Gm11578, Gm15500, Gm17132, Gm45062, Gm6483, Gm9843, GM9864, Golim4, Grik2, H2ac10, H3c15, H3c2, H3c8, Hacd4, Hdac2, Hmgb1,
Hmgcs2, Hmgn2, Hs6st1, Hsd17b11, Hsd17b7, Hykk, Ifi27, Ifngr2, Ighm, Igtp, Il1r1, Ino80d, Jak2, Katnal1, Kcnk2, Kirrel2, Klf10, Klhl5, Krcc1, Lpl, Lrtm2, Lypd6, Magi3, Maob, MARC2,
Mcfd2, Mdga1, Mfap3, Mfsd8, Mmd, Mpped2, Mpv17l, Mpzl3, Mtf1, Mthfd2l, Mtx3, Mycn, Naaa, Nat8f1, Nedd1, Negr1, Nfyb, Nipsnap3b, Npy2r, Nr3c2, Ntmt2, Nudt21, Nupr1, Palmd, Papss2,
Paqr8, Parp16, Pax6, Pbk, Pcdhga6, Pde10a, Pdia3, Pdp1, Pdzd8, Per1, Pld5, Plekhg1, Plpp4, Pnpla7, Polh, Polq, Pot1b, Ppm1b, Ppp1r36, Prelp, Prex2, Pros1, Ptpn2, Rad17, Rbl2,
Rcan2, Rgs10, Rhoj, Rnf103, Rnf19a, Rorc, Rpe65, Rpl10a, Rrm2b, Rslcan18, S100a11, Sav1, Sccpdh, Scel, Scpep1, Sec11c, Sel1l, Selenom, Sgms1, Sh3rf1, Shisal1, Ska2, Slain2, Slc19a2, Slc22a15,
Slc29a4, Slc2a9, Slc30a9, Slc38a6, Snrnp48, Spag1, Ston2, Stxbp4, Sub1, Sumo1, Tac2, Tank, Tbp, Tceal1, Tdrp, Tenm3, Tfb2m, Tgfb3, Tgfbr1, Tmem232, Tmem69, Tmem70, Tmem98, Tnfaip2, Tnfrsf11b,
Tnfsf13, Tpbg, Tpd52l1, Trdmt1, Trim25, Ttc8, Twsg1, Uevld, Uri1, Usp12, Vip, Wwc2, Yipf3, Zbtb1, Zbtb20, Zc3hav1l, Zfp125, Zfp449, Zfp667, Zfp758, Zfp850, Zfp868, Zfp969, Zfp971, Zswim6
